MAPK1
Homo sapiens, Harmonizome dataset CM4AI KOLF21J CRISPRi Gene Perturbation Atlas

mitogen-activated protein kinase 1. This gene encodes a member of the MAP kinase family. MAP kinases, also known as extracellular signal-regulated kinases (ERKs), act as an integration point for multiple biochemical signals, and are involved in a wide variety of cellular processes such as proliferation, differentiation, transcription regulation and development. The activation of this kinase requires its phosphorylation by upstream kinases. Upon activation, this kinase translocates to the nucleus of the stimulated cells, where it phosphorylates nuclear targets. One study also suggests that this protein acts as a transcriptional repressor independent of its kinase activity. The encoded protein has been identified as a moonlighting protein based on its ability to perform mechanistically distinct functions. Two alternatively spliced transcript variants encoding the same protein, but differing in the UTRs, have been reported for this gene. [provided by RefSeq, Jan 2014] (NCBI Entrez Gene Database, 5594)

Set type: gene perturbation
Association: gene-gene perturbation associations by differential expression of gene A following perturbation of gene B
Measurement: gene expression by RNA-seq

Increased expression (234):
TRIM17, TGM1, NELL1, SLC38A8, ARGFX, CSNK2A2IP, KCNRG, SLC16A6, GDA, BUB1, CLEC4C, TOPAZ1, SLC26A4, SCTR, GALNT5, H3C3, HRG, SYT5, C10orf105, C1QTNF9B, TWIST1, ASCL2, IL18R1, PNMA5, PRDM12,
RIMBP2, ACOT12, MYO1G, C2orf78, PGBDF, HES7, ROBO4, SERPINA11, SERPINA12, BSND, SPINK4, SLC28A3, PCDHB4, CD160, CCNB3, UMOD, CX3CR1, JAML, GPHB5, LRRC10B, MMP20, NALCN, C1orf141, BHLHE40, TRAT1,
HCRTR2, ADH1A, DSG3, SKOR1, EPB42, OSR2, SLC25A41, PNOC, SPMIP11, TAS2R60, CLDN14, OR2T8, KRT83, SRGN, FMOD, PLA2G12B, CEACAM8, TMPRSS3, ST6GALNAC2, ROPN1B, ATP5F1A, CIROZ, DRC5, FAM240A, LRRC8C-DT,
RHEX, H3-7, H2BW1, SPATA46, PLAAT4, PIRT, MS4A5, ASIC4, GPR75, COX4I2, SLFN11, CST11, CD5, AGTR1, LILRA6, VWA5B2, COLEC10, SRL, WEE2, P2RY6, GPR132, OR2D3, CDKN2C, GJD2, GLP2R,
NHLRC4, CACNA1S, GOLGA6L4, RHOXF2, MS4A4E, NWD1, UPK1B, FBXO47, TEX19, CLEC18C, RASGRP3, MAB21L1, NPHS2, KCNF1, SMIM23, HSPA1L, CEBPE, LCT, OPRK1, RFPL1, SPTBN5, GNG8, DMTN, FSHR, ZC3H11D,
FOXS1, PDK4, NPY2R, WNT1, LMX1A, CASQ1, POU4F1, TSPAN19, LGALS12, CSF1R, CTRB1, PRSS33, TG, SLC4A1, SLCO2B1, PRR35, TRIM29, CSF3R, WFDC10A, PTPN7, PHOX2A, PADI1, SPDYE2B, CHRM4, ACTR3C,
PRSS21, RNASE6, CARD9, LHX1, APOL3, FGF9, HPGD, PDGFRA, SPMIP2, CBFB, NTM, TIPE3, NEDD9, CDK2AP1, CCDC28B, PSIP1, PAFAH1B2, NOL4L, PPM1A, TMEM255B, APOA1, ATG9B, KIAA0825, MIGA2, TMPRSS15,
MGAM, POP7, SULT1A2, TMEM236, TOB1, POGLUT1, GTF3C4, PIN1, HLA-G, OTP, TIRAP, DNAAF9, PNPLA8, NAT2, TMEM107, FOXN3, FKBP1C, APOB, TNFRSF8, RBM14, SLC20A1, TOX, POGZ, GLMN, WNT9A,
RNF115, B3GNT8, MSANTD1, MYOT, GYPE, ELF4, ABCC9, IAPP, SIAH3, TARS1, RPL37, NRBP1, HELZ, NCOA6, PMM2, EMD, THAP6, MAP3K15, GAL3ST4, POLR2J, CCL28, SDK1, RTF1, ZNF394, ACAD11,
PROSER1, LTBP4, MBD4, ZNF19, AKIP1, PLXNC1, KNOP1, C8orf34, RAB6A

Decreased expression (124):
- ACHE (acetylcholinesterase (Yt blood group))
- CER1 (cerberus 1, DAN family BMP antagonist)
- ARHGEF15 (Rho guanine nucleotide exchange factor 15)
- ZDHHC11B (zDHHC palmitoyltransferase 11B (putative))
- C8orf88 (chromosome 8 open reading frame 88)
- ZGLP1 (zinc finger GATA like protein 1)
- RBM22 (RNA binding motif protein 22)
- PTGDS (prostaglandin D2 synthase)
- NPY (neuropeptide Y)
- TMEM201 (transmembrane protein 201)
- ALDH8A1 (aldehyde dehydrogenase 8 family member A1)
- GUCY2F (guanylate cyclase 2F, retinal)
- CPLX1 (complexin 1)
- PRAM1 (PML-RARA regulated adaptor molecule 1)
- TMC8 (transmembrane channel like 8)
- TAS2R46 (taste 2 receptor member 46)
- GSTT2 (glutathione S-transferase theta 2 (gene/pseudogene))
- STAP1 (signal transducing adaptor family member 1)
- ACADL (acyl-CoA dehydrogenase long chain)
- LHX6 (LIM homeobox 6)
- TNFSF13 (TNF superfamily member 13)
- LBP (lipopolysaccharide binding protein)
- KCNJ8 (potassium inwardly rectifying channel subfamily J member 8)
- LY6L (lymphocyte antigen 6 family member L)
- CABCOCO1 (ciliary associated calcium binding coiled-coil 1)
- PLPP4 (phospholipid phosphatase 4)
- PNMA8B (PNMA family member 8B)
- RASD2 (RASD family member 2)
- AMBP (alpha-1-microglobulin/bikunin precursor)
- POMC (proopiomelanocortin)
- ARHGDIG (Rho GDP dissociation inhibitor gamma)
- SLC22A16 (solute carrier family 22 member 16)
- IGFL3 (IGF like family member 3)
- OR52A5 (olfactory receptor family 52 subfamily A member 5)
- TNNI1 (troponin I1, slow skeletal type)
- WNT3A (Wnt family member 3A)
- TMEM151A (transmembrane protein 151A)
- GRXCR2 (glutaredoxin and cysteine rich domain containing 2)
- KPNA4 (karyopherin subunit alpha 4)
- ARHGAP20 (Rho GTPase activating protein 20)
- CKAP4 (cytoskeleton associated protein 4)
- LAIR1 (leukocyte associated immunoglobulin like receptor 1)
- SNX31 (sorting nexin 31)
- SIGLEC15 (sialic acid binding Ig like lectin 15)
- ANKRD42-DT (ANKRD42 divergent transcript)
- PLCD4 (phospholipase C delta 4)
- RNF112 (ring finger protein 112)
- ADAP1 (ArfGAP with dual PH domains 1)
- LYL1 (LYL1 basic helix-loop-helix family member)
- ADGRD1 (adhesion G protein-coupled receptor D1)
- IGFBP2 (insulin like growth factor binding protein 2)
- TADA3 (transcriptional adaptor 3)
- NATD1 (N-acetyltransferase domain containing 1)
- CCDC159 (coiled-coil domain containing 159)
- HNRNPA1L2 (heterogeneous nuclear ribonucleoprotein A1 like 2)
- KBTBD12 (kelch repeat and BTB domain containing 12)
- NRL (neural retina leucine zipper)
- KRT18 (keratin 18)
- ECI1 (enoyl-CoA delta isomerase 1)
- FLRT1 (fibronectin leucine rich transmembrane protein 1)
- HPS5 (HPS5 biogenesis of lysosomal organelles complex 2 subunit 2)
- TBC1D5 (TBC1 domain family member 5)
- PDCD2 (programmed cell death 2)
- ITPR2 (inositol 1,4,5-trisphosphate receptor type 2)
- SMKR1 (small lysine rich protein 1)
- ERN2 (endoplasmic reticulum to nucleus signaling 2)
- MAPK1 (mitogen-activated protein kinase 1)
- CAGE1 (cancer antigen 1)
- SEMA4F (ssemaphorin 4F)
- CACNA1G (calcium voltage-gated channel subunit alpha1 G)
- MCU (mitochondrial calcium uniporter)
- VASH2 (vasohibin 2)
- CNPY3 (canopy FGF signaling regulator 3)
- ZNF521 (zinc finger protein 521)
- NARS2 (asparaginyl-tRNA synthetase 2, mitochondrial)
- BLOC1S4 (biogenesis of lysosomal organelles complex 1 subunit 4)
- C6orf52 (chromosome 6 open reading frame 52)
- RASAL2 (RAS protein activator like 2)
- MATN3 (matrilin 3)
- PGM2L1 (phosphoglucomutase 2 like 1)
- ZNF626 (zinc finger protein 626)
- DENND1B (DENN domain containing 1B)
- SACK1H (scaffolding CK1 anchoring protein H)
- TGFBI (transforming growth factor beta induced)
- NDUFAF7 (NADH:ubiquinone oxidoreductase complex assembly factor 7)
- ASIC2 (acid sensing ion channel subunit 2)
- LAG3 (lymphocyte activating 3)
- GRM1 (glutamate metabotropic receptor 1)
- RUNDC3B (RUN domain containing 3B)
- KIAA0513 (KIAA0513)
- PPP1R11 (protein phosphatase 1 regulatory inhibitor subunit 11)
- SERTAD3 (SERTA domain containing 3)
- CRTAP (cartilage associated protein)
- TEKTIP1 (tektin bundle interacting protein 1)
- GGCT (gamma-glutamylcyclotransferase)
- GCNT4 (glucosaminyl (N-acetyl) transferase 4)
- HIF3A (hypoxia inducible factor 3 subunit alpha)
- GARIN2 (golgi associated RAB2 interactor family member 2)
- CADM3 (cell adhesion molecule 3)
- ADAMTS3 (ADAM metallopeptidase with thrombospondin type 1 motif 3)
- RASGEF1B (RasGEF domain family member 1B)
- CXXC5 (CXXC finger protein 5)
- SNX14 (sorting nexin 14)
- ACOT8 (acyl-CoA thioesterase 8)
- AKR1D1 (aldo-keto reductase family 1 member D1)
- DGKA (diacylglycerol kinase alpha)
- FBRS (fibrosin)
- NFAT5 (nuclear factor of activated T cells 5)
- CMSS1 (cms1 ribosomal small subunit homolog)
- MKNK1 (MAPK interacting serine/threonine kinase 1)
- KCNJ14 (potassium inwardly rectifying channel subfamily J member 14)
- DCTD (dCMP deaminase)
- EIF3M (eukaryotic translation initiation factor 3 subunit M)
- SLC4A7 (solute carrier family 4 member 7)
- USP40 (ubiquitin specific peptidase 40)
- TTC5 (tetratricopeptide repeat domain 5)
- PRPF40A (pre-mRNA processing factor 40A)
- SYNGR2 (synaptogyrin 2)
- GNB1 (G protein subunit beta 1)
- EPHA8 (EPH receptor A8)
- UTP14A (UTP14A small subunit processome component)
- MRPS35 (mitochondrial ribosomal protein S35)
- MARCHF9 (membrane associated ring-CH-type finger 9)
- CLTRN (collectrin, amino acid transport regulator)
